# BRD-K28216304

Organism: Homo sapiens
Source: Harmonizome dataset LINCS L1000 CMAP Chemical Perturbation Consensus Signatures
Set type: small molecule perturbation
Association: gene-small molecule associations by differential expression of gene following small molecule perturbation
Measurement: gene expression by L1000 assay

Increased expression (203):
VDAC1, SYK, FCGR2A, CD86, MGST2, RABGAP1, KLF5, FCGR2B, CLEC7A, SP110, GNA15, MRPL17, EIF2B2, RWDD1, PALLD, FKBP3, COPS6, KYAT3, HSD17B11, LSM4, ZNHIT3, MAOA, CMTM6, MUC1, PTPN3,
SMS, CD1C, SERPINB13, SNRPF, RPA3, MRPS7, MRPL40, RANBP17, CD55, CLEC4A, MRPS11, TBXAS1, HLA-DMB, CRLF2, TIMM9, NFU1, UTP11, CAND1, SNX5, ERO1A, COL4A3, RPL26L1, LY86, BARD1, FGF23,
MRPL58, COPS4, MS4A5, PLA2G3, RUFY3, CDKL2, LST1, SMNDC1, EPOR, KRT8, AIMP2, RNASE6, GNAQ, CASP5, COMMD9, NQO1, LEPROT, B3GNT3, VTI1B, LUC7L2, TIMM8B, GINS2, CD209, SLC19A4P, DDT,
EMP2, HLA-DRB6, MALL, HADHA, HSBP1, SIVA1, NDUFB5, ATP5PD, MTCL2, POLR3K, FAM66D, EFCAB14, ADAP2, NDUFB1, GBE1, THOC7, HSD3B2, CENPX, GEMIN6, LXN, ITGAX, SLIRP, TP53I3, SNRPG, BCAS3,
SYNGR2, PSMC1, RBX1, NUP107, PIGH, IFT57, EAPP, FCER1A, PPIC, CCR7, DCTPP1, TOMM22, SF3B5, MFN1, DCK, TLR5, CD1A, ASF1A, TTC22, RBM47, AMD1, WARS2, CRYZ, DECR1, LSM2,
GEMIN2, GAGE1, CASP4, ITGB1BP1, PDGFC, CNOT8, MRPL34, ORMDL2, TXN, SLC35E3, SFTPB, LSM3, HTR2B, SNRNP27, FASTKD3, ENTPD1, JPT1, SEMA3C, ZFAND1, BANK1, DDO, NUP37, THUMPD2, ALOX12, MRPL22,
HLA-DRA, FILIP1L, MRPL57, OCA2, ATP5PO, TYR, JMJD7, RNASEH2A, ZNF185, PON2, DMAC2L, SKIC8, ITPA, TSPYL1, PSMA4, NDUFC1, OR1D2, ACTA2, KRCC1, PTGER2, DMXL2, CASQ1, NXT1, CCT5, ACTR10,
TRMO, MED28, PSMB2, EBNA1BP2, C5orf15, LMO3, PCID2, ZFHX3, EDF1, EMC8, DOCK1, PSMA3, COA3, ARL5A, PHKG2, COMMD8, SDHB, ANKRD26, HNF1B, MCCC1, C7, SOX4, TRAPPC2L, PACC1, CRYZL1,
LAMTOR2, PTPRO, CASP8

Decreased expression (249):
RPL6, IGHMBP2, LRPAP1, H2BC5, CNMD, KDM4C, KIF21B, ELAC2, CAMP, ADD2, AKR1D1, LRAT, SLC11A2, PENK, ZIC3, COL11A2, SIGLEC6, DAZL, GREM2, LGALS8, TRIM58, DMPK, TAC3, SYNE1, SLC22A1,
GADD45A, SLC16A2, TEX14, PAFAH1B1, GNRHR, SERPIND1, SLC2A2, GYPE, CYP2C8, CDO1, PROC, TENM1, NACA4P, SLC30A10, PRL, PLCD1, BMP6, RING1, CNR1, EPB41L5, TAT, CYP3A43, AZU1, NES, SLC43A1,
STIM1, PIPOX, KCNH2, GCK, PGLYRP1, GYPA, CYP3A4, CXXC1, LIPC, ALAS2, POU2F3, ACTC1, IRF3, COL21A1, COL2A1, ST3GAL1, THRA, APOA2, TUBB2B, EEF2, EPHX2, TMEM35A, MAN1C1, EHHADH, SLC22A4,
GUCA1A, BLCAP, SULT2A1, DCAF16, MBL2, ALDH8A1, IMPG1, RDH16, MAGIX, NR1I3, RORB, ATP5F1B, DLG3, UBE2G1, APOC3, TMEFF1, RUNX1T1, EEIG1, AHSG, BPI, PTPN11, PRR5, CBLN1, DMRT1, TAC1,
CEACAM8, CYP7A1, ST8SIA5, SEMG1, SAR1A, CYB5R2, SH3GL2, ADAM2, KIAA0930, CORO2B, ARHGAP33, MTTP, SYCE1L, NHLH1, DCC, MINDY1, SSBP2, AMBP, PADI4, ABCB11, MFN2, TBX21, TMPRSS15, MAP1B, PRTN3,
GALR3, VPS51, IL1RAPL1, ABHD17A, MYO1D, KERA, ZNF407, CLSTN2, ST18, THPO, UGT2B4, SERPINA4, APOM, NNAT, COL6A2, TXNL4B, ACSS3, CFHR5, GRB7, LDLRAP1, NGFR, F13B, USP53, C9, HOXA1,
SLC16A4, AFAP1, SLC7A2, RPS23, CBLB, ORM1, CYP2C9, GRN, COL5A3, TSPAN2, CRTAM, TSPAN9, EDIL3, RHCE, CKAP4, ZNF215, SLC4A1, PSEN2, TMCC2, PLD3, TFAP2C, IRF2BP1, BMP1, TOX3, CHST8,
ZNF385D, KCND3, NAP1L3, AGT, MMP9, IFNA2, OTUB1, PYCR1, ELOVL6, DHTKD1, ARG1, INPP4A, GNB1, SOX11, BAG6, HLA-C, ZZEF1, NTRK1, RPS27, APBB1, MZF1, BPESC1, PTN, EIF3L, ZNF574,
XKR8, DIXDC1, UNC5B, ASXL1, C11orf24, AKAP8, AGXT, LIMS2, PMFBP1, PLK2, TTR, SNRNP70, MMP8, ZNF580, IRX4, RGS3, NUCB1, GRK6, GBA3, SMTN, LASP1, SLC22A11, HLA-G, ACADVL, ADAMTS2,
ZNF780B, ROR1, CHRD, HBE1, TMPRSS6, HOXC10, KHK, CHI3L1, HIVEP3, NDUFV1, UBE4A, NMU, SLC28A3, CLTCL1, PRG2, NKG7, A1CF, STK32B, SIX2, DGKZ, HTR7, HAMP, SOD2, CLCN1
